Genes Down-Regulated In HD71Q Vs Normal GSE124664
Mus musculus, Enrichr library HDSigDB Mouse 2021

Study: GSE124664
Set type: gene signatures collected for Huntington's disease research
Resource: https://www.hdinhd.org/

Genes (107):
Abca5, Ackr3, Acta1, Afp, Als2, Ano6, Anxa2, Atp6v0a2, Bag1, Bid, Casq1, Ccdc137, Ccne1, Cdh7, Chka, Chmp3, Clspn, Cntnap3, Col12a1, Cspg5, Dchs2, Dhrs2, Dnmt3b, Dpf1, Eif1ax,
Eml6, Emp1, Erp29, Eya2, Fam184b, Fbn1, Fbxo9, Fen1, Flrt2, Flvcr1, Gabra3, Galnt6, Gdpd5, Golga2, Gps2, Gria1, Grin2b, H2ac4, Hmgxb4, Hspa5, Igfbp3, Insyn1, Kcnma1, Kdm5c, Kdm5d,
Lmcd1, Lpl, Matn2, Mcm10, Mcm5, Muc16, Myh2, Myrfl, Nt5c3b, Otof, Pam, Pdpr, Pilrb2, Pla2g4c, Plch1, Polr2j, Ppp1r17, Prkx, Prpf19, Psmc3, Ptchd1, Rad51, Rasal2, Rbmx2, Ripor2,
Rnf20, Rrp12, Rwdd2b, S100a14, Samd15, Serpinf1, Slc1a1, Slc1a2, Slc24a3, Slc38a5, Slc39a14, Sry, Stac, Stap2, Sult1a1, Susd5, Synpo2, Sytl2, Tbl1x, Thnsl2, Timp4, Tmsb4x, Tnn, Toe1, Tpm2,
Ttc13, Ufd1, Uhrf1, Upk3b, Utp20, Wdpcp, Zfx
